Organism: Homo sapiens
Source: Enrichr library L1000 Kinase and GPCR Perturbations
Set type: genes differentially expressed after knockdown, knockout, mutation or overexpression of the named gene
Resource: https://clue.io/

Up-regulated or higher (300):
ZNF492, NEU3, LOC51145, KIR3DL1, RPGRIP1L, PREX2, HESX1, MC2R, KLHL35, CORO7, UNC119, BEST1, DRC3, TBC1D22B, LTB4R2, CTC1, TFAP4, TIMELESS, APC, ZNF778, KIR3DX1, TEK, MEF2D, XCR1, ABCB8,
RIC3, PPM1G, OR2B2, CNOT1, OR3A1, ZNF200, DCLK2, TAS2R16, SLC5A7, IFNW1, H2BC13, CLN6, RNF8, A4GNT, ARHGEF1, SPO11, NPHP1, LY6G6E, GPR75, IL18BP, ADAM30, GPR4, FANCC, RPS2P45, NBR2,
PVT1, BIN3-IT1, SH2D3C, SRGAP2, ZNF76, DAPK2, FMO6P, BRME1, OTUD4, GPR50, LGALS14, GJA9, HRH3, ZNF225, ACSBG2, FCGR1A, HOXA2, ANKRD34C, ZBTB48, TRGV5, ALMS1, KLHL11, PIWIL1, SHCBP1L, ADGRV1,
HR44, RFC1, EML3, PGK2, SH3BP2, SCAND2P, OR7A17, ZNF507, TUBA8, PPP2R2B, MCPH1, PRSS50, CCDC7, TRPC5, PAX4, FAM135A, SUGP1, ASIC1, QPCTL, VDAC1, CCIN, KCNV2, DSCR4, CERNA1, C2orf72,
OR2J3, ELAC1, ULBP1, HNRNPA2B1, CYLC1, SEC14L3, RPL13A, ZNF646, CCT8L2, ECE2, TBC1D15, NHLH2, THAP9, GRIN2C, LINC01587, SPTLC3, FRS3, PPBPP2, R3HCC1, RANBP3, SPTBN4, PLSCR2, GPLD1, SLC4A5, KIAA1654,
FKBP6, BTG4, GRIK3, RNF122, ZNF407, PFKFB4, CUL3, ADGB, DNAJA4, ATXN3L, RXRB, ZNF460, RPA4, SP3P, ODAD2, ETNK2, PIK3R4, H2AP, ADAM5, RRN3P1, KANK3, IFNA2, AAMDC, TRIM3, EFCAB6,
OR1A1, CCDC82, FOXN3-AS2, PLEKHA8P1, FGF23, PRDM5, ARHGAP19, PPIA, IMMT, CACNA1G, CNTLN, TDRKH, ZKSCAN5, RBM26, TRPC3, RPL3, SNTG2, LOC100507284, MC5R, NPAS3, CYP2U1, RPL13, MGC2889, PSMD5, SMG6,
LINC00837, DIAPH2-AS1, TAS2R8, ERICH1, PCDHB8, TAAR2, CYP19A1, FLJ20712, KIR2DS4, SPMAP2, PTPRJ, FLJ11292, GABRA6, SLC66A3, ADCY9, EDA, PDPR, FRMD4B, OR1G1, LOC441601, FAM168A, NOL10, PCDHGA11, SSX7, ZNF821,
SOX30, MKRN3, FRS2, GCNT4, LINC00474, GPR21, LDHAL6B, ACTL7A, MOCS1, ROBO4, SOX13, LOC100505870, ZNF500, ADCY10, ACR, TEX15, LPAL2, CRHR1, RFPL3S, GOLGA6A, LOC100506571, GTPBP1, CNTN2, PCDHA9, FGF12,
LILRA1, CROCCP3, MTNR1A, NCR3, TACR3, EMSY, RNF216, KIF17, PPY2P, NDUFAF7, UBQLN3, ASIC3, STXBP5L, USP22, DOCK9, NPVF, GRK4, RTEL1, ZNF473, DIPK2B, OR1D2, GREB1L, KIR2DL1, MOS, MAGEC3,
CCDC181, TEX12, FAM186A, MFNG, DDX4, TRPM3, PIWIL2, PKDREJ, CNDP2, SIRT4, ALLC, ARHGEF15, PDHA2, RNF32, GABRR1, SCN11A, PRX, LOC100131825, SEMA7A, CYP2D6, LOC730227, LHCGR, CLEC16A, NHLH1, EEF2,
KCNA10, OR2F1, GDAP2, OR10J1, DGCR5, LOC646934, OR2J2, DLX4, RBMXL2, NOX3, TARS2, RBM19, TNR, AIPL1, TSNAXIP1, GPR132, APBA1, MTAP, ANP32CP, RANBP10, TSBP1, VPS53, CEP68, TMEM94, PAX9

Down-regulated or lower (300):
ACKR2 ACOT11 ACTG1 ACTN3 ACTR8 ADAMTS20 ADAMTS8 ADPRM ADRA1A AKIRIN2-AS1 ALOXE3 ANAPC13 ANKRD40CL ARMC7 ARPP19 ASIC2 ATF7 ATP5F1B ATP6V0A2 BCO1 BICDL1 BPNT1 BTBD1 C1orf50 C2CD2L
C3orf36 CABYR CACNA1C CACNA1S CASP10 CCDC85C CCL24 CCR9 CDH9 CDHR2 CDKL1 CDKN2B CEMP1 CER1 CHD5 CHRNB4 CLN8 CNGB3 CNKSR1 CNKSR2 COG2 COL4A3 COLEC10 COX11 CRACDL
CRCP CRYBA4 CTF1 CYB561 CZIB DCAF13 DCAKD DENND6B DENR DIAPH3 DICER1 DIO3 DKFZP434C153 DLGAP2 DLK2 DLX6 DNASE2B DOC2B DRD3 DRD4 DRG2 DTX3 DYRK1A EEF1AKMT2 EEF1B2
EIF2B1 EIF3F EMILIN2 ENTPD5 ERG28 ETV3 EXOSC1 FADD FAM163A FAM204A FAM224A FASTK FEV FGF22 FGFR2 FKRP FNDC3A FRK FSCN2 GABRG3 GAL3ST1 GAN GARNL3 GATD3 GCG
GH2 GNAT1 GOLGA2 GPATCH4 GSTT4 GTF2F1 GUCA2B H1-5 H2BC10 H2BC14 H2BC3 H2BC9 H3C11 H4C13 H4C6 HAND2-AS1 HBB HCN4 HCRTR1 HEXA-AS1 HNF4G HNRNPA1 HOXD9 HPCAL4 HTR2A
HTR6 IBA57 ICOSLG IGH IGHV5-78 IGLV4-60 IGLV6-57 IKZF4 IL17RC IL9R INSL5 ITGB1 JAK3 KCNG1 KCNH1 KCNH6 KCNQ3 KCNV1 KIF26B KIFBP KLF8 KNL1 KRT33B KRT37 KRTAP2-4
KRTAP4-7 KRTAP5-9 LATS1 LCOR LMAN1L LOC100129648 LOC145678 LOC644450 LOC80054 LRRC14 LRRC19 MAGIX MAGOH2P MANBA MAP2K4 MC3R MCUR1 MED25 MGAT5 MIR622 MMP24 MPL MTMR1 MYCN MYCNOS
MYH15 NAALADL1 NAG18 NAGLU NCOR2 NDUFAF5 OCLM OPRL1 OR10H1 OTUB2 PAK4 PAPOLB PAQR5 PARVA PAWR PCDH11X PCDHB1 PCDHGB6 PDE12 PLA2G10 PLCH2 PNLIPRP2 POFUT2 POLR2J2 POU6F2
PPIC PPP1R14D PPP1R3A PRDM9 PRPSAP2 PSG1 PYCR1 RAB40A RAD21L1 RASSF8 RBBP4 RBMS3 RBMY2FP RCN2 REG1CP REL RNF10 RPAIN RPL14 RPLP2 RPN1 RPS14 RPS16 RPS3A RPS6KA6
RPS7 RRAGA RRAGB RRP8 RS1 RTCA SEC14L4 SGCA SGK2 SIPA1L3 SLC17A5 SLC25A5 SLC25A6 SLC2A11 SLC30A4 SLC41A3 SLC4A7 SLC52A1 SLC5A12 SLC5A2 SLC67A1-AS SLC6A2 SLC9A7 SMAD4 SMC4
SMIM2 SNTB2 SNX6 SORT1 SOS2 SPACA1 SPART SRC STEAP4 STX17 SVIL SYT5 TAF1 TAF1D TAS2R14 TBCD TBL1Y TBXAS1 TCP10L TCP10L3 TEX13A THRA THRB TLX2 TM2D3
TMEM156 TNS4 TPT1P8 TRIM15 TRO TRPC7 TTC22 TUBAL3 UEVLD UNC93A UPK3A VDR VN1R1 VPS16 VSX1 XIST YIF1B YWHAH-AS1 ZMYM2 ZNF154 ZNF234 ZNF355P ZNF362 ZNF609 ZNF613

Set: CSNK2A1 knockdown 96h MCF7
